Set: Spironolactone-300 mg/kg in CMC-Rat-Heart-5d
Species: Rattus norvegicus
Database: Enrichr library DrugMatrix
Set type: genes differentially expressed in rat or human cells and tissues after a compound
Resource: https://ntp.niehs.nih.gov/drugmatrix/

Up-regulated or higher (304):
Abcf2, Abra, Acadvl, Acat1, Acox1, Adamts1, Adora3, Adprhl1, Aifm1, Alas1, Aldh6a1, Alkbh3, Amfr, Anapc11, Anp32e, Anxa2, Apoo, Arcn1, Asb8, Asic3, Atf3, Atp1b1, Atp1b3, Atp5f1a, Atp5mc1,
Atp5po, Bag3, Bckdhb, Bnip1, Bola3, Bpnt1, Btg2, Bzw2, Cavin2, Ccdc141, Ccng1, Cct2, Cd36, Cd63, Cdv3l1, Chchd3, Chmp5, Chrac1, Ciao2a, Ciao2b, Cisd1, Cisd3, Clic5, Clpp, Clu,
Cmbl, Coa5, Commd10, Cops4, Coq10a, Coq7, Cox14, Cox17, Cox18, Cox6a2, Cox7a2l, Cox7b, Cox8b, Cpt1b, Cryab, Ctbs, Ctnnal1, Cx3cl1, Cycs, Cyp51, Dapk1, Dars1, Ddc, Ddx50, Ddx54,
Depp1, Dmac2, Dram2, Dus1l, Dusp2, Dync1li2, Edf1, Eef1b2, Eef1g, Ehd1, Eif3g, Eif3h, Eif5, Emc2, Enpep, Etfb, Fabp4, Fahd2a, Fam111a, Fam162a, Fbxw5, Fez2, Fgf9, Fh, Fhl2,
Fmc1, Foxa3, Fth1, Fyttd1, Gbe1, Gclm, Gja1, Glrx3, Gpc1, Gstp1, H2az2, Habp4, Hadh, Hadhb, Hddc3, Higd2a, Hikeshi, Hmgb1, Hnrnpk, Hsd17b10, Hspa5, Hspa8, Idh3g, Ifrd1, Ilk,
Inhbe, Irf7, Itga7, Itgb1bp2, Ivd, Kars1, Kat2b, Katnbl1, Kcna2, Klc2, Lamp1, Ldaf1, Ldhb, Lgals1, Lmcd1, Lmod2, LOC690109, Lrpprc, Lypla1, Map2k5, Mcrip2, Mfn1, Mif, Mrfap1, Mrpl18,
Mrpl42, Mrps25, Mrps35, Mrps5, Mtarc2, Mybpc3, Napg, Ndufa10l1, Ndufa5, Ndufaf3, Ndufaf8, Ndufb11, Ndufb7, Ndufb8, Ndufs2, Ndufs6, Ndufv2, Nedd4, Nexn, Nfe2l2, Nipsnap1, Nlgn2, Nme1, Nnt, Nomo1,
Nop53, Npy, Ntmt1, Pcca, Pccb, Pdk4, Pdlim3, Pdp1, Pecr, Penk, Perp, Pfdn2, Phb2, Phlda1, Pitpnb, Pkig, Plaat3, Pld2, Pln, Pnpt1, Podxl, Polr2f, Ppa1, Ppp1ca, Ppp1cb,
Ppp1r14c, Ppp2ca, Prdx1, Prelid1, Psma2, Psma6, Psmb3, Psmb4, Psmd11, Psmd12, Psmd2, Psme4, Ptcd3, Ptp4a3, Pts, Pxmp2, Rab11fip5, Rab6a, Ran, Rangrf, Rbis, Rbm18, Rbm39, Rbpms, RGD1561181,
Rheb, Rnpep, Rock2, Rpl10a, Rpl12, Rpl23, Rpl29, Rpl32, Rpl35a, Rpl39, Rps10, Rps11, Rps17, Rps19, Rps20, Rps3a, Rps5, Rps6, Rps8, Rrad, Rraga, RT1-Da, Samm50, Schip1, Sdcbp,
Sdhb, Serping1, Sertad1, Sgcb, Slc16a1, Slc25a30, Slc35f5, Slc38a2, Smap2, Snapin, Snrnp200, Spcs3, Ssc4d, Suclg1, Tbca, Tcea3, Tcp1, Tfb2m, Tfrc, Timm10, Timm17a, Timm23, Timm8a1, Tle5, Tmem126a,
Tmem134, Tmem150a, Tmem80, Tnni3, Tpm1, Trak2, Trap1, Trex1, Trim63, Trim72, Tsc22d1, Ttn, Tubb4b, Txnip, Ubqln1, Ugp2, Uqcc2, Uqcrh, Uso1, Usp28, Vcf1, Vdac2, Vdac3, Vps4a, Xirp1,
Xpo7, Ybx1, Ywhah, Zfp638

Down-regulated or lower (296):
Selenof, Pabir1, Selenow, Ppp1r18, Col4a5, Sorbs2, Mpc1, Taldo1, Mims1, Gpx3, Pan3, Pfdn1, Ece1, Hmga2, Zfp36l1, Arap1, Selenop, Col4a1, Pgk1, Pkdcc, Cipc, Copb2, Ldha, Tns1, Ywhae,
Ldb3, Fzd5, Tfam, Akt2, Hhatl, Dynll1, Dennd2b, Rnasek, Nptxr, Mrpl9, Txlnb, Ptgis, Ttc1, Clpx, H2ax, Pcbp1, Mob4, Crat, Nudt4, Arf5, Ankrd46, Col14a1, Arhgef7, Kmt2c, Dohh,
Btf3, Ehd4, Arhgap21, Rab11a, Sptbn1, Micos10, Canx, Macrod1, Hand1, Dhrs7c, S100a1, Hopx, Glod5, Esam, Sod2, Mylk3, Sh3bgr, Tgoln2, Poglut3, Mapk8ip1, Arf4, Ap1s2, Mrps23, Tpm4, Emc10,
Ccdc80, Hrc, Sert1, Nap1l4, Alas2, Marcks, Ppp1r9b, Rab11b, Maf1, Spink8, Card19, Lum, Araf, Mfn2, Smpd1, H1f0, Hspe1, Hcfc1r1, Pdss2, Col6a3, Myadml2, Ldhal1, Babam2, Ybx3, Actn2,
Acsl1, Il2rg, Hspb6, Psma4, Mrps7, Pdia3, Fam120a, Ibsp, Ahdc1, Acaa2, Col5a3, Postn, Mpst, Srsf11, Rpsa, Mlip, Eln, Ccnd2, Bpgm, Prkag1, Ltbp4, Calm3, Cdc42ep3, Mrps24, Dusp7,
Kiaa1191, Acads, Macroh2a1, Atp5mc3, Tagln2, Stmn1, Col2a1, Gdi2, Dhrs11, Sec11a, Rere, Dsp, Plaa, Egln3, Abi3bp, Tsc22d4, Bsg, Cxxc5, Rad23b, Prdx2, Tyrobp, Pdlim4, Dnpep, Ndrg4, Phospho1,
Crybb1, Pgam1, Phlda3, Hspb7, Pmp22, Arl6ip5, Vim, Mrpl41, Ddx6, Atp5mc2, Rab3a, Urod, Swi5, Mpnd, Psme1, Rhoc, Oxa1l, Vtn, Fech, Nme2, Snw1, Atp5pb, Mdh2, Cdkn2c, Lamtor3,
Cd74, Tln1, Usp5, Pgm2, Clns1a, Sec31a, Got2, Rcan2, Ctbp1, Csrp1, Nploc4, Slc25a3, Rab5if, Plpbp, Mgp, Tppp3, Tspan3, Nrep, Cidea, Efr3a, Popdc2, Atp5f1d, Akt1, Lrrc4b, Sdhd,
Marchf6, Igfbp5, Bri3, Iqsec2, Ucp2, Pecam1, LOC685548, Lage3, Med25, Acot13, Acadl, Eef2, Map1a, Scn1b, Myadm, Churc1, Tmem14c, Wbp2, Napa, Mrpl53, Ptpn11, Ppif, Baiap2, Cdipt, Mag,
Loxl1, Zeb1, Smtn, Col5a1, Psmd3, Obscn, Cavin3, Itm2c, Echs1, Tcf4, Plekhf1, Rpl10, Arl8b, S100a4, Cavin1, Alpk3, Cbx6, Snx3, Adamtsl4, Mfap5, Pnpla2, Fxr2, Cope, Ak3, Mfge8,
Rmnd5a, Hspb8, Smad5, Ndufs7, Inha, Ppp2r1b, Acta1, Bckdk, Casq1, Ckm, RGD1561117, Ncln, Cops9, Ramp2, Lamb2, Sln, Ddit4l, Myh9, Immt, Kank1, Tmcc2, Btbd1, Pdk2, Plec, Akr1b1,
Hrg, Ube2b, Ndufb10, Slc48a1, Stx17, Prph, Kdelr1, Tagln, LOC100125365, S100a16, Cs, Hprt1, Kmt2b, Myl3, LOC100910973, Ier2, Tpd52l1, Cstb, Gpat4, Mrps16, Casq2
